# BRD-K20526256_HG-14-10-04_A375_24_h_3.33_um

Organism: Homo sapiens
Source: Harmonizome dataset LINCS L1000 CMAP Signatures of Differentially Expressed Genes for Small Molecules
Set type: small molecule perturbation
Association: gene-small molecule associations by differential expression of gene following small molecule perturbation
Measurement: gene expression by L1000 assay

Increased expression (135):
- ARMCX2 (armadillo repeat containing X-linked 2)
- GBP2 (guanylate binding protein 2)
- PLCB4 (phospholipase C beta 4)
- CD55 (CD55 molecule (Cromer blood group))
- ASS1 (argininosuccinate synthase 1)
- AHR (aryl hydrocarbon receptor)
- GAS6 (growth arrest specific 6)
- GGA1 (golgi associated, gamma adaptin ear containing, ARF binding protein 1)
- ETS2 (ETS proto-oncogene 2, transcription factor)
- LMCD1 (LIM and cysteine rich domains 1)
- TSPAN8 (tetraspanin 8)
- S100A14 (S100 calcium binding protein A14)
- TCEAL4 (transcription elongation factor A like 4)
- SLC6A15 (solute carrier family 6 member 15)
- NAV2 (neuron navigator 2)
- SQLE (squalene epoxidase)
- GPRC5A (G protein-coupled receptor class C group 5 member A)
- NPDC1 (neural proliferation, differentiation and control 1)
- HMGCS1 (3-hydroxy-3-methylglutaryl-CoA synthase 1)
- WDR13 (WD repeat domain 13)
- 1060P11.3
- ERBB3 (erb-b2 receptor tyrosine kinase 3)
- SULT1A1 (sulfotransferase family 1A member 1)
- TNS1 (tensin 1)
- CDC16 (cell division cycle 16)
- CTTN (cortactin)
- HTATIP2 (HIV-1 Tat interactive protein 2)
- BEX4 (brain expressed X-linked 4)
- PRKCI (protein kinase C iota)
- SPATA2L (spermatogenesis associated 2 like)
- CADPS2 (calcium dependent secretion activator 2)
- CNN1 (calponin 1)
- FNBP1 (formin binding protein 1)
- RBKS (ribokinase)
- SELENOP (selenoprotein P)
- CDK19 (cyclin dependent kinase 19)
- GOLGA8A (golgin A8 family member A)
- MPDZ (multiple PDZ domain crumbs cell polarity complex component)
- PHGDH (phosphoglycerate dehydrogenase)
- MAN1A1 (mannosidase alpha class 1A member 1)
- BEX1 (brain expressed X-linked 1)
- OGT (O-linked N-acetylglucosamine (GlcNAc) transferase)
- BZW2 (basic leucine zipper and W2 domains 2)
- NUPR1 (nuclear protein 1, transcriptional regulator)
- KDSR (3-ketodihydrosphingosine reductase)
- CYP51A1 (cytochrome P450 family 51 subfamily A member 1)
- DEPTOR (DEP domain containing MTOR interacting protein)
- MTUS1 (microtubule associated scaffold protein 1)
- ATXN7L3B (ataxin 7 like 3B)
- PERP (p53 apoptosis effector related to PMP22)
- SERPINF1 (serpin family F member 1)
- MVP (major vault protein)
- IRS2 (insulin receptor substrate 2)
- LETMD1 (LETM1 domain containing 1)
- TFAP2B (transcription factor AP-2 beta)
- C14orf132 (chromosome 14 open reading frame 132)
- SSPN (sarcospan)
- PLSCR3 (phospholipid scramblase 3)
- ORAI3 (ORAI calcium release-activated calcium modulator 3)
- TENT5A (terminal nucleotidyltransferase 5A)
- SLC67A1 (solute carrier family 67 member 1)
- IMPDH2 (inosine monophosphate dehydrogenase 2)
- CTDSP2 (CTD small phosphatase 2)
- MXRA5 (matrix remodeling associated 5)
- CXCL14 (C-X-C motif chemokine ligand 14)
- TXNIP (thioredoxin interacting protein)
- TCN1 (transcobalamin 1)
- WDR45 (WD repeat domain 45)
- LDLR (low density lipoprotein receptor)
- KRT19 (keratin 19)
- CHMP1B (charged multivesicular body protein 1B)
- LGALS4 (galectin 4)
- MEIS1 (Meis homeobox 1)
- CBLB (Cbl proto-oncogene B)
- ALDH1A1 (aldehyde dehydrogenase 1 family member A1)
- MFAP5 (microfibril associated protein 5)
- PRAF2 (PRA1 domain family member 2)
- CCPG1 (cell cycle progression 1)
- SPRY1 (sprouty RTK signaling antagonist 1)
- SAMD4A (sterile alpha motif domain containing 4A)
- CSRP1 (cysteine and glycine rich protein 1)
- ME2 (malic enzyme 2)
- SYNE3 (spectrin repeat containing nuclear envelope family member 3)
- FCGBP (Fc gamma binding protein)
- WFDC2 (WAP four-disulfide core domain 2)
- SFN (stratifin)
- ATP9A (ATPase phospholipid transporting 9A)
- HNMT (histamine N-methyltransferase)
- DUSP6 (dual specificity phosphatase 6)
- FADS1 (fatty acid desaturase 1)
- THBS2 (thrombospondin 2)
- STC1 (stanniocalcin 1)
- OPTN (optineurin)
- COLEC12 (collectin subfamily member 12)
- BEX3 (brain expressed X-linked 3)
- CFB (complement factor B)
- ALDH3A2 (aldehyde dehydrogenase 3 family member A2)
- PDGFRL (platelet derived growth factor receptor like)
- ROBO1 (roundabout guidance receptor 1)
- CFD (complement factor D)
- EIF4B (eukaryotic translation initiation factor 4B)
- SHTN1 (shootin 1)
- EPS8 (EGFR pathway substrate 8, signaling adaptor)
- NEAT1 (nuclear paraspeckle assembly transcript 1)
- DDX17 (DEAD-box helicase 17)
- IFT57 (intraflagellar transport 57)
- ALDOA (aldolase, fructose-bisphosphate A)
- GSTA4 (glutathione S-transferase alpha 4)
- SMPDL3A (sphingomyelin phosphodiesterase acid like 3A)
- SVIL (supervillin)
- OAT (ornithine aminotransferase)
- ZSCAN18 (zinc finger and SCAN domain containing 18)
- GREM1 (gremlin 1, DAN family BMP antagonist)
- MINDY1 (MINDY lysine 48 deubiquitinase 1)
- TST (thiosulfate sulfurtransferase)
- IFITM1 (interferon induced transmembrane protein 1)
- TPBG (trophoblast glycoprotein)
- CTSK (cathepsin K)
- LMO3 (LIM domain only 3)
- GAS1 (growth arrest specific 1)
- EPB41L3 (erythrocyte membrane protein band 4.1 like 3)
- CEMIP (cell migration inducing hyaluronidase 1)
- SELENBP1 (selenium binding protein 1)
- TMC5 (transmembrane channel like 5)
- HSPA2 (heat shock protein family A (Hsp70) member 2)
- GOLGA8B (golgin A8 family member B)
- CXCL9 (C-X-C motif chemokine ligand 9)
- COL1A1 (collagen type I alpha 1 chain)
- R3HDM2 (R3H domain containing 2)
- TAPBPL (TAP binding protein like)
- WIPI1 (WD repeat domain, phosphoinositide interacting 1)
- WDTC1 (WD and tetratricopeptide repeats 1)
- NIPSNAP1 (nipsnap homolog 1)
- PRNP (prion protein (Kanno blood group))
- GALNT6 (polypeptide N-acetylgalactosaminyltransferase 6)

Decreased expression (93):
AMIGO2 ATAD2 AUTS2 BIRC5 BPHL BTG3 BUB1 CALR CCNA2 CCNC CCND3 CD48 CD9 CDC20 CDC25A CDC6 CDK1 CEP55 CHEK1 CYTL1 DCK DNAJB1 DSE DTL ECI2
EPHA3 FABP4 FSCN1 GGH GINS1 GRWD1 GTSE1 HILPDA HJURP HSPD1 ID3 IGHM IRAG2 KCTD12 KIF14 KIF20A KPNA2 LAPTM5 LPL LTF MAD2L1 MATN2 MCM10 MELK MLLT11
MPPED2 MT1M MYBL2 MYBPC1 NCAPD3 NCAPG NEK2 PAK1IP1 PBK PCK1 PDXK PLK1 PODXL POLE2 PRKACB PUDP RBM38 RPA3 RPS6KA1 RRM2 SERPINA1 SHCBP1 SLC27A2 SLC29A1 SLC35F2
SRGN TACC1 TCL1A TGFBR2 TNFSF10 TOP2A TPM4 TRIP13 TTK TUBB2A TUBG1 TYMS UBE2C VDAC1 VOPP1 YKT6 YWHAE ZNF22
